Genes Down-Regulated In Cerebellum Of 5 Week Old ATXN1[82Q] Vs WT GSE122099
Homo sapiens, Enrichr library HDSigDB Human 2021

Study: GSE122099
Set type: gene signatures collected for Huntington's disease research
Resource: https://www.hdinhd.org/

Genes (580):
CLSTN3, CDK5R2, PITPNM1, TSPAN13, IER3, CAMK2A, BCAR1, KCNA6, PCP2, LHX5, SOWAHB, GNAQ, WIZ, PLPPR5, REEP2, FAM117A, FAM222A, PDCL, WASHC2A, SPRED2, ASPH, WASHC2C, NRK, SUSD4, PAXBP1,
GABBR2, SYT7, TMEM35A, CRKL, LRRC73, SPRED1, CA7, COL5A1, FOXK1, PRKG1, USP46, THY1, TAFA3, TMEM158, SLC41A3, CACNG2, NR2F6, ABLIM2, FGF11, ITM2B, TRAPPC5, CABP7, ATP1B1, CMPK1, YIF1B,
PI4K2A, RBM19, MPV17L2, FOXP4, KCNIP4, BEAN1, SCN2B, PDE2A, PLXDC1, MTTP, PCDH20, CERK, INSYN1, CDC42EP4, ITPKA, GDE1, SPIRE1, UBASH3B, NSG1, CHN1, COL2A1, PEBP1, FAM168B, METRN, PTPRM,
USP3, CTSL, SRGAP1, SPCS3, SACK1D, RORA, NELL1, KCNMB4, NOG, ST6GALNAC6, SENP2, GPR63, TUBA4A, TSPAN14, CCM2, CSDC2, FOXK2, UNC13C, STRN3, GRIA3, SLC35C1, BAIAP2, B4GALNT3, POGK, FAAP100,
DMD, NEXN, GPR37L1, PLPPR2, THAP12, DGKH, NPTXR, SVIL, TDRKH, ELOVL2, SHANK2, SEC61A1, CALM1, SEPTIN5, PVALB, B3GLCT, INHBB, PTPRR, KITLG, DACH1, COX6B2, MTSS1, CYSTM1, EPS8L2, DYSF,
DLG2, ANKS1B, CDK16, TMPRSS2, ARHGAP32, TRIM17, N4BP3, PALM2AKAP2, TRIB1, PRKAB2, SLC5A1, PRKCD, PIGT, KLHL4, PLCD3, CTSV, INPP4A, PCSK6, ASB4, CSAD, DOC2B, CFL1, TMEM123, ARHGAP20, PPM1J,
CLMN, ITPR1, NWD2, TM6SF1, CACNB2, GPRC5B, HK2, RPS17, TSPAN5, KCNAB1, AK5, PCDHAC1, FAM78B, HOMER3, SYNDIG1, ACTG1, CHST8, YWHAH, AP2B1, SLC39A10, USP6NL, PDE9A, FAM174B, TMTC1, ZMAT3,
DPP10, BEND6, DIPK1B, TPM2, ACOT2, PPP1R14B, KCNMA1, OTOA, PPTC7, ROBO2, AKIRIN1, CYP27A1, CCK, F2R, SEMA7A, TSPAN11, CREG1, LPCAT4, KCNC3, CMYA5, DNER, AAR2, ZDHHC14, CPNE9, SPNS2,
BANP, TLNRD1, RIMS4, RAB11FIP4, THYN1, NEK2, DGKG, PAQR7, GRM1, CLSTN2, MYOF, KCNQ4, MIF, TMEM200B, BZW2, SLC1A6, GARNL3, MAPT, GAL3ST3, DUSP6, ARHGEF33, TMEM164, DCUN1D5, TMEM38A, INPP1,
PPP4R4, GRID2, ARMH4, PCDHAC2, TFG, KIF3C, NECAB2, CCDC107, PDE5A, NPTX1, SELENOW, GCNT1, ZNF385C, KCTD1, MPRIP, WNT3, TRIM9, HOPX, DOLPP1, MAPRE2, PKP3, SCN4B, IL22, MYO10, EEF1AKMT1,
LARGE1, STK17B, SEPTIN11, SLC66A2, ADAMTS3, RNF19B, MIGA2, GCHFR, LINGO3, ATP2A2, NLRP10, DUSP4, NOMO3, BIRC2, ADAM23, VWA8, IMPG2, ANKRD33B, XK, CEP126, SELENOS, RD3L, ALDOC, GNG13, HMCN1,
VAPA, CEP104, GNAL, RGS7BP, GPM6B, B3GAT1, PARP1, MYCL, IPO5, NINL, LDHA, HTRA1, CAPN10, LRCH1, CALM3, PTPN2, TRABD2B, ID2, SESTD1, RGS8, HIPK3, TMEM59L, PCP4, NPTN, TTLL5,
AGFG1, TOLLIP, DAP, CALB1, ECE1, COX4I2, SDC2, LRRN2, MLPH, SLC22A15, ESPN, ITGB1BP1, ATL2, KIFAP3, B3GNT5, ARHGAP31, PLCB4, GRIK4, TMEM41A, CEP72, NOMO1, COL4A1, STIL, CA8, LRRFIP1,
DIPK2A, ELFN2, SBK1, TRIM16L, ATRNL1, FAM13B, NRSN2, PITPNM3, KCTD12, CCDC92, INPP5E, ERG28, RHOD, PSD2, RPS6KA3, SRL, PPP1R17, B3GALNT2, DLGAP4, FAM107B, TRPC3, GDPD1, CYP51A1, FAM184B, CYTH3,
DIRAS2, SCN1B, TMEM70, ACVR1C, ARHGAP26, ARAP1, SCD, ZDHHC5, CNTNAP5, INPP5A, NME2P1, DGKZ, FGF7, KCNG4, GDF11, HES3, TRNP1, HSPA14, ASTN2, ERP29, FGD3, LUZP2, PCDHA10, CHRDL1, CNIH2,
HPCA, ICMT, DBNDD2, CACNA2D2, LHPP, FBXL22, WSB2, SLC6A6, RTEL1, SIAH2, NARF, ACTR3, DPY19L3, SMIM13, ADPRHL1, TH, GFOD2, POLR3K, MYO18B, RHOU, UBL3, AFF1, AJAP1, PLCB3, CHN2,
CLDND1, PTCH1, PPARD, SPRY4, AP1AR, FNDC4, PEX26, NECAB3, SMPX, OPN3, RASL11B, IGFBP5, FAR2, ORAI2, ARHGEF19, VPS26B, TRIM37, ATP2A3, PIGS, TNC, PPP1R1B, STRIP2, SORL1, CACNB4, AATF,
THEM6, EBF2, MFHAS1, PRMT8, LRRTM3, BMP8A, BTBD10, CALM2, TACC1, MRPS25, SHISA6, GAS1, BCL2L1, FBLN7, KCNIP1, SPAG5, EBF1, HMGA1, IFT57, ARPC5L, ZNF346, LINGO4, ATP6V1G2, BDNF, NLGN2,
DAGLA, NETO2, KSR2, PCDHGC3, ARHGAP5, LPGAT1, AMZ1, KALRN, NPR1, EPOR, PLPP6, NSG2, LARP1, HRH3, SPTBN2, HDC, CACNA1G, ACSL4, STIM1, LANCL1, NOMO2, PLEKHD1, RHOBTB2, ZFPM1, SEPTIN3,
NME2, ITGB6, TUBB2A, MYCLP1, TMEM64, CNTN3, SYCP1, RHEB, SYBU, STRAP, GRID2IP, CASP9, GABRA1, DYRK3, CORO2B, SLC1A3, FAM131A, MSMO1, ARAP2, LYN, LMO2, CPEB1, PTCHD4, LMO7, CDC20,
GNAI1, SLC9A3, DBNDD1, PEPD, TTLL4, TEX261, TUBA8, RTN1, CEP76, DUSP10, AGFG2, GNAO1, TUBB2B, MAP7D2, AKAIN1, MFSD12, CASQ2, SHANK1, BCL11A, ETV4, LRP8, PPP1R16B, FEM1C, LHX1, PLEKHG5,
PCDHA13, GABBR1, HAPLN4, RMDN3, TRIM16, COL18A1, STEAP2, ETV1, ATP2B2, CCDC50, MDFI, PER2, NUP93, PRKCG, MFAP3L, ATP1A3, HSPA12A, CRLF1, SLC20A1, NME1-NME2, HEATR5A, ELMO1, CCDC106, CTTNBP2, SEPTIN7,
MTFR1L, GFOD1, MAP2K1, ABHD6, SAMD8, KIAA1217, CCNO, CLEC2L, ZBTB46, TECR, ACOT1, RDH11, STAC, RAB3D, HTR1B, PGR, SKOR2, SEPTIN4, GAD1, SCCPDH, CORIN, RSPO3, GASK1B, BMP8B, PHTF2,
CDS1, HPCAL1, CAP2, GSKIP, GRIK1
